Gene list: Folic acid_SNU-1
Species: Homo sapiens
Database: Harmonizome dataset Tahoe Therapeutics Tahoe 100M Perturbation Atlas
Description: Folic acid perturbation in SNU-1 cell line (Tahoe Therapeutics)
Set type: drug perturbation
Association: gene-drug perturbation associations by differential expression of gene following drug perturbation
Measurement: gene expression by RNA-seq

Increased expression (100):
- PDE4D (phosphodiesterase 4D)
- PKM (pyruvate kinase M1/2)
- IMMP2L (inner mitochondrial membrane peptidase subunit 2)
- EEF1A1 (eukaryotic translation elongation factor 1 alpha 1)
- PDE4B (phosphodiesterase 4B)
- ADAM10 (ADAM metallopeptidase domain 10)
- EGFR (epidermal growth factor receptor)
- FOXP1 (forkhead box P1)
- SMYD3 (SET and MYND domain containing 3)
- PDGFC (platelet derived growth factor C)
- SSBP2 (single stranded DNA binding protein 2)
- ZBTB20 (zinc finger and BTB domain containing 20)
- NPAS2 (neuronal PAS domain protein 2)
- TJP1 (tight junction protein 1)
- PTPRG (protein tyrosine phosphatase receptor type G)
- POTEF (POTE ankyrin domain family member F)
- EXT1 (exostosin glycosyltransferase 1)
- GLI3 (GLI family zinc finger 3)
- USP34 (ubiquitin specific peptidase 34)
- CAMTA1 (calmodulin binding transcription activator 1)
- FER (FER tyrosine kinase)
- HDAC9 (histone deacetylase 9)
- MACROD2 (mono-ADP ribosylhydrolase 2)
- MED13L (mediator complex subunit 13L)
- ZFAND3 (zinc finger AN1-type containing 3)
- METTL15 (methyltransferase 15, mitochondrial 12S rRNA N4-cytidine)
- PCBP2 (poly(rC) binding protein 2)
- PTK2 (protein tyrosine kinase 2)
- GBE1 (1,4-alpha-glucan branching enzyme 1)
- VIM (vimentin)
- VPS13B (vacuolar protein sorting 13 homolog B)
- MBD5 (methyl-CpG binding domain protein 5)
- EFNA5 (ephrin A5)
- BBS9 (Bardet-Biedl syndrome 9)
- TMEM65 (transmembrane protein 65)
- PYGB (glycogen phosphorylase B)
- RPL3 (ribosomal protein L3)
- TCF12 (transcription factor 12)
- RBM39 (RNA binding motif protein 39)
- FAM193A (family with sequence similarity 193 member A)
- MEF2A (myocyte enhancer factor 2A)
- N4BP2L2 (NEDD4 binding protein 2 like 2)
- SHC1 (SHC adaptor protein 1)
- GLI2 (GLI family zinc finger 2)
- ZNF608 (zinc finger protein 608)
- RHOA (ras homolog family member A)
- PPP1R9A (protein phosphatase 1 regulatory subunit 9A)
- PICALM (phosphatidylinositol binding clathrin assembly protein)
- RSRC1 (arginine and serine rich coiled-coil 1)
- BIRC6 (baculoviral IAP repeat containing 6)
- CDC42BPA (CDC42 binding protein kinase alpha)
- RABGAP1L (RAB GTPase activating protein 1 like)
- EML4 (EMAP like 4)
- SOX6 (SRY-box transcription factor 6)
- SFPQ (splicing factor proline and glutamine rich)
- PRELID2 (PRELI domain containing 2)
- TMEM117 (transmembrane protein 117)
- WNK1 (WNK lysine deficient protein kinase 1)
- ARID1B (AT-rich interaction domain 1B)
- TBC1D22A (TBC1 domain family member 22A)
- LARGE1 (LARGE xylosyl- and glucuronyltransferase 1)
- INPP4B (inositol polyphosphate-4-phosphatase type II B)
- ADAM9 (ADAM metallopeptidase domain 9)
- AGAP1 (ArfGAP with GTPase domain, ankyrin repeat and PH domain 1)
- RPS29 (ribosomal protein S29)
- PDE10A (phosphodiesterase 10A)
- RAD51B (RAD51 paralog B)
- ASPH (aspartate beta-hydroxylase)
- SENP6 (SUMO specific peptidase 6)
- ATP9B (ATPase phospholipid transporting 9B)
- CEP112 (centrosomal protein 112)
- KDM6A (lysine demethylase 6A)
- HERC4 (HECT and RLD domain containing E3 ubiquitin protein ligase 4)
- ARL15 (ARF like GTPase 15)
- ITCH (itchy E3 ubiquitin protein ligase)
- NDRG1 (N-myc downstream regulated 1)
- DENND4A (DENN domain containing 4A)
- TBC1D5 (TBC1 domain family member 5)
- MYCBP2 (MYC binding protein 2)
- ZMYND8 (zinc finger MYND-type containing 8)
- PCNX1 (pecanex 1)
- ASCC3 (activating signal cointegrator 1 complex subunit 3)
- SMG1 (SMG1 nonsense mediated mRNA decay associated PI3K related kinase)
- GLS2 (glutaminase 2)
- BTBD9 (BTB domain containing 9)
- SPRED2 (sprouty related EVH1 domain containing 2)
- MYO5C (myosin VC)
- JMJD1C (jumonji domain containing 1C)
- HDAC8 (histone deacetylase 8)
- IGF1R (insulin like growth factor 1 receptor)
- BCAS3 (BCAS3 microtubule associated cell migration factor)
- GSK3B (glycogen synthase kinase 3 beta)
- SS18 (SS18 subunit of BAF chromatin remodeling complex)
- DOCK3 (dedicator of cytokinesis 3)
- QKI (QKI, KH domain containing RNA binding)
- NF1 (neurofibromin 1)
- KDM4C (lysine demethylase 4C)
- NFAT5 (nuclear factor of activated T cells 5)
- RPS25 (ribosomal protein S25)
- ATP2A2 (ATPase sarcoplasmic/endoplasmic reticulum Ca2+ transporting 2)

Decreased expression (100):
PTMA, TPT1, NAP1L1, HSP90B1, CALM2, ACTG1, TMSB4X, BMP10, PABPC1, SCD, MYOF, S100A4, RPLP0, KHDRBS1, MKI67, ARL6IP1, HSP90AA1, RPL34, RPL26, HSPH1, RPS24, CENPF, NAV2, MYL12B, DUSP6,
WSB1, RPL35A, EBNA1BP2, RPL12, KPNB1, HSPB1, HSPA5, RPS6, CPED1, ANXA1, IRF2BP2, TOP2A, GAPDH, RRBP1, CCND1, EVI5, HSPD1, CRIM1, TNFRSF11B, RBMS3, KIF5B, RSL1D1, ITGB1, S100A6, BZW1,
TAF1D, KDM3A, BCOR, SET, RPL5, RAD21, NUCKS1, SMC4, LMAN1, RPL4, B3GALT1, GALNT5, EIF3A, RPLP1, CACNB4, TEAD1, NT5C2, MYL12A, GNAS, ZC3H13, TAX1BP1, HSP90AB1, RPS4X, SEMA3A, RPS21,
CCNI, SEC24D, SLC1A3, CSDE1, CKAP2, SMC3, ZNF106, DLG1, IFI16, ZNF638, CCT4, ZFP36L1, RPL8, HMGB1, CDK12, RPL11, SF3B2, LMNA, HJURP, RPS8, ESF1, ALDH1A2, SEPTIN7, PTPRF, ECT2
